# MET LJP002 HS578T 24H:BRD-K33379087-001-01-8:10

Organism: Homo sapiens
Source: KEA3, L1000FWD kinase drug targets library
Content: genes that change under drugs that target the kinase (L1000)

Genes (472):
ABCA8 ABL1 ABLIM1 ACD ACKR1 ADA ADA2 ADD3 ADGRF5 ADIPOQ ADM ADORA2B AK4 AKR1B1 AKR1C1 AKR1C2 AKR1C3 ALDH1A1 ALDH1A3 ALDH3A2 ALDH5A1 ALDOB ALOX5AP ANKRD11 ANKS1A
ANXA9 AOC1 APEX1 APOC2 AQP1 ARFGAP2 ARG2 ARID4B ASAH1 AXL BAG2 BAG3 BANF1 BASP1 BCAT1 BEX1 BIRC2 BIRC3 BPI BPIFA1 BRD2 BST2 BTG2 C3 CA9
CALCA CALM1 CANT1 CASP7 CCDC69 CCDC85B CCDC92 CCN2 CCR1 CD24 CD36 CD53 CD93 CDC42BPA CDC42EP3 CDK17 CDKN1B CFB CFI CFLAR CHD8 CHI3L1 CHI3L2 CHIC2 CHP1
CILP CLDN7 CLIC4 CLU CNIH4 CNN3 COG7 COL1A1 COL3A1 COL4A1 COL5A1 COL6A1 COL7A1 COL9A2 CORO1C CPB1 CPM CRIP1 CSRP2 CTBP2 CTNNAL1 CTSA CX3CL1 CX3CR1 CXCL1
CXCL13 CXCL14 CXCR4 CYP4B1 DARS1 DCN DDX10 DDX3Y DEFB1 DEGS1 DERA DIO2 DKK1 DLC1 DNAJB6 DNAJC6 DPYSL3 DST DUSP22 DUSP6 DUSP7 EDEM3 EEF1D EEIG1 EFHD1
EHD4 EHMT2 EIF1AY EIF3A EIF4B EIF5A ELL2 EPS8 ETFA FABP4 FABP5 FAM30A FARP1 FASN FBP1 FBXO21 FCGR1BP FCGR2A FCMR FERMT2 FEZ2 FGG FKBP11 FKBP14 FOCAD
FOLH1 FOLR1 FOXO3 FST FTH1 FZD7 G6PD GAL GAS1 GATA3 GATA6 GBP1 GEM GLIPR1 GMFG GNA11 GNG11 GOLM1 GPER1 GPM6B GRB7 GREM1 GRIA2 GSN GSTT1
GULP1 H1-10 H4C3 HERC5 HES1 HNMT HNRNPH1 HOPX HOXA10 HOXA5 HOXB6 HOXB7 HPCAL1 HSPA13 HSPA1A HSPA2 HSPA8 ID4 IFI27 IFI44L IFI6 IFITM1 IFITM2 IFITM3 IGFBP5
IGFBP6 IL18 IL1R1 IL7R ILF3 IMPA2 INPP4B INSM1 IRF8 ISG15 ISOC1 ITGAV ITGB4 JAM3 JMJD6 KDELR3 KDM5D KIF1A KIF5B KIF5C KLF4 KLF6 KLHL9 KLK10 KLK11
KLK5 KLK8 KMO KPNA2 KRT23 LAPTM4B LAPTM5 LARP1 LBR LCK LEF1 LEPR LGALS3BP LMO3 LMO4 LPXN LRIF1 LRIG1 LRRFIP1 LTB LXN LY6E LY86 LYN MAFF
MAN2A1 MAPKAPK2 MARCHF6 MARCKS MBOAT7 ME1 MEF2C MEIS1 MICAL2 MINDY1 MKNK1 MMP3 MMP7 MMP9 MPO MRPS30 MS4A1 MSX1 MT1E MT1F MT1G MT1H MT1M MX1 MYCBP
MYH10 MYO6 MYOF MZT2A NBPF10 NDRG1 NEAT1 NELL2 NFIB NKX3-1 NNT NPEPPS NPR3 NR4A3 NRN1 NSDHL NT5E NTRK2 NYNRIN OGFRL1 OLFM1 OXA1L OXSR1 P4HB PAIP1
PAK4 PALLD PAWR PBX1 PBXIP1 PCDH17 PCDH9 PCP4 PDGFA PDGFD PDGFRA PDGFRL PDLIM5 PEG10 PELI1 PER2 PFKM PFN2 PHF20 PHLDA2 PIK3R1 PKP2 PLAAT3 PLAAT4 PLAU
PLCXD1 PLEKHA5 PLEKHJ1 PLK2 PLLP PLOD2 PLPPR4 PLTP PNP PPIB PPIF PPP1R15A PRDX3 PRDX4 PRKAR2B PRKCA PRRX1 PSME4 PSPH PTGIS PTPRC PTPRK PTPRN2 PUF60 PWP1
RALGDS RAMP1 RARRES2 RBM47 RCAN1 RELB RELN RGS10 RGS2 RNASE6 RNASET2 ROBO1 RPL22 RPL31 RPL38 RPS11 RPS4Y1 RPS6KA5 RUBCNL RUNX3 SAMD4A SAT1 SATB2 SDC2 SDC4
SEC61B SEC62 SEL1L3 SEMA3A SERPIND1 SERPINE1 SERPINE2 SERPINI1 SGCE SGPP1 SH2B3 SHOX2 SLA SLC16A3 SLC1A4 SLC25A46 SLC27A6 SLC2A1 SLC2A5 SLC31A2 SLC39A14 SLC39A8 SLC5A6 SLC7A1 SLCO2B1
SLIRP SMARCD3 SMTN SNCA SNX1 SOX4 SOX9 SPAG9 SPARCL1 SPCS3 SPRY2 SRC SRD5A1 SRPK2 ST6GALNAC5 STAT3 STC1 STMN2 SUCLG2 SUPV3L1 SYNGR2 SYT1 TCF7L2 TCTN1 TFDP1
TGFB2 TGFBI THBS2 THBS4 TIMM22 TM4SF1 TMCC1 TMEM158 TMEM176B TMEM45A TNC TNIP1 TOX3 TPD52L1 TPP1 TPSAB1 TPSB2 TRAC TRBC1 TRIB2 TRIM2 TRPM4 TSC22D3 TSPYL5 TUFT1
TUSC3 UBE3C UGCG UTP14A VAMP8 VCAN VDAC1 VTCN1 WDR7 WSB2 WWTR1 XIST XPNPEP1 XPO7 YTHDF1 ZDHHC13 ZFPM2 ZNF185 ZNF33B ZNF652 ZSCAN31 ZW10
